Set: GSE149468 Fasting-12hs Mm InterscapularBAT
Species: Homo sapiens
Database: Enrichr library Diabetes Perturbations GEO 2022
Study: GSE149468
Set type: genes differentially expressed in disease samples or models against controls
Resource: https://appyters.maayanlab.cloud/#/Gene_Expression_T2D_Signatures

Down-regulated or lower (168):
MMP9, ZG16, FKBP5, ITPKA, AGT, SLC4A5, SNAP25, PPP1R1B, PNLIP, CCNF, REG3G, HTR7, LIF, CDHR5, MTMR14, SCIMP, MAB21L1, ESYT3, SLAMF9, CLHC1, KLK1, MYL2, TNNC1, LYPD8, SYT4,
LMTK3, TESPA1, EPCAM, CLPS, PCNX2, RNF223, GZMA, CELA2A, FABP2, FOLR2, CPB1, MASP2, C3AR1, ZMYND12, MYOZ2, SLC7A8, FOLR1, FCGBP, TGM1, GABRQ, RNASE1, RAPSN, SAMD13, CLIC6, CERS1,
CTXN3, LRRC14B, CCR3, VILL, CEL, CD300LB, RP1, CCL22, APOA4, ADRB2, IL4I1, FABP6, RAB17, TRIM45, DOK3, SLC22A1, TDRD12, DCT, CPA1, GPR141, NNAT, SLN, SLC7A3, SASH3, GP2,
TTC36, DERL3, SLC22A12, CLEC5A, LY6G6D, RANBP3L, CPA3, TCF24, NME4, ASPRV1, CLEC10A, SERPINB10, TPSB2, ALOX5, DSC2, GPR173, GCSAM, MYO1A, SHISA6, APOA1, MYO15B, PRSS2, CLGN, TNFRSF17, ATP8B4,
MYOG, TFF2, FBXO31, CPA2, STC2, SRPX2, CD86, MYCL, STK32A, VGLL2, SLC43A1, CARD11, CCNB1, ARRDC5, TFF3, B3GNT4, PNLIPRP2, MT3, OGDHL, ESPL1, KRT19, AIRE, LRRC30, DUSP13B, CNGA4,
AMHR2, RGS14, SGK2, DLK2, AOAH, CTRL, POLQ, KRT20, TLR1, CLEC18A, DMKN, KRT8, TNNI1, PODNL1, CNTFR, CRIP3, BARX2, C1QB, FST, RIT2, SYCN, MS4A4A, ABCC3, PLEKHD1, CTSH,
CTRB1, CAPN11, GPR34, C1QA, PRTN3, CCDC78, SLC30A2, ADGRE1, DCLK3, CCL8, DMBT1, LSMEM1, PRAP1, PNLIPRP1, EME1, C1QC, CELA3B, CD3E
